Gene list: papillary thyroid carcinoma DOID-3969 human GSE54958 sample 653
Species: Homo sapiens
Database: Enrichr library Disease Perturbations from GEO
Study: GSE54958
Set type: genes differentially expressed in disease samples or models against controls
Resource: http://www.ncbi.nlm.nih.gov/geo/

Up-regulated or higher (194):
AADAT, ACOX1, AHNAK2, ANGPTL4, AP1M2, ARHGAP36, ARMCX3, ATP11A, ATP1B3, B3GAT3, B4GALT6, BCORP1, BMAL1, BORCS7, C2orf15, CACNB1, CAMK2B, CAMK2N1, CDC42EP3, CDH3, CHI3L1, CITED1, CLDN16, COA7, COMP,
COX7B, CRABP2, CST6, CYP1B1, CYSLTR2, DAPK2, DCSTAMP, DEXI, DGCR6, DHRS3, DPP4, DRAM1, DSG2, DTX4, DUSP6, EDIL3, ELF3, ENDOD1, ENTPD1, EPS8, ERBB3, ERLIN1, ETNK2, ETV1, ETV4,
ETV5, FAM177A1, FKBP9, FN1, FRMD3, FZD6, GABRB2, GALE, GALNT7, GDF15, GGCT, GPRASP2, HEY2, HMGA2, HOOK1, HSP90AA6P, IGF2BP2, IGSF1, IL1RAP, ISYNA1, ITGA2, ITGA3, ITGB4, KCNJ2, KCNK5,
KLK10, KLK7, KPNA4, KRT19, LAMB3, LAMC2, LCN2, LIPH, LOC100129112, LONP1, LONRF2, LOX, LRP4, LRRK2, LYRM9, MAMLD1, MANEAL, MBOAT2, MET, MICU2, MIR492, MMP16, MPZL2, MRC2, MRPL42,
MRPS28, MUC1, MYH10, NAB1, NDUFAB1, NELL2, NIBAN1, NID1, NOB1, NOC3L, NOD1, NRCAM, NRP2, P4HA2, PC, PCSK2, PDE1A, PDE5A, PDLIM4, PEG10, PERP, PLAAT3, PLAG1, PLAU, PLCD3,
PLK2, PNP, POSTN, PPL, PROS1, PRR15, PRSS23, PSD3, QPCT, RAB34, RBBP9, RBSN, REXO2, RHOBTB3, RNU5B-1, RXRG, S100A1, SCARNA1, SCEL, SCNN1A, SDC4, SGMS2, SH2D4A, SHROOM4, SLC16A4,
SLC22A31, SLC27A6, SLC34A2, SLC38A5, SLC47A1, SLC7A2, SLIT1, SNORA14B, SNORA38B, SNORA62, SNORD115-44, SNORD116-21, SNORD45B, SNX14, SPIRE1, STK32A, SYTL5, TACSTD2, TBC1D2, TENM1, TESC, TGFA, THRSP, TMPRSS4, TMT1B,
TPD52L1, TRPC5, TTC39B, TUSC3, UQCRH, VAMP4, VTRNA1-1, ZC2HC1A, ZCCHC12, ZMAT3, ZNF204P, ZNF304, ZNF431, ZNF486, ZNF594, ZNF682, ZNF702P, ZNF845, ZNF846

Down-regulated or lower (406):
ABI3BP, AICDA, ANKRD20A1, AQP4, ARAFP2, ARB2BP, BAGE4, BMP8A, BTG1, BTLA, CALCA, CCL19, CCL21, CCN1, CCN2, CCR7, CD69, CD72, CDON, CITED2, CNTNAP3B, CR2, CRIPTO3, CT45A1, CT45A2,
CT45A3, CT45A6, CXCL10, CXCL9, CXCR4, DDX11L9, DEFA3, DEFB104B, DEFB105A, DEFB107B, DEFB108B, DEFB109B, DGCR11, DGKI, DIO1, DPP6, DRD5, DUSP1, DUX3, DUX5, EGR1, EGR2, ELAPOR1, ELMO1, ERVH-4,
ERVW-1, EVI2B, FAM106C, FAM138C, FAM167A, FAM182B, FAM25C, FAM27C, FAM27E3, FAM74A4, FAM90A1, FAM90A7, FCRL3, FGF7, FGF7P6, FHL1, FLJ16171, FLJ16734, FLJ32742, FOLH1, FOS, FOSB, G6PC2, GAGE1, GAGE12C,
GAGE13, GAGE2E, GAGE8, GBP3, GHSR, GOLGA6L6, H1-4, H2AC21, H2BC12L, H2BC14, H2BC20P, H2BC9, H3C2, H4C3, H4C5, HBA1, HBB, HGD, HLF, HNRNPCL1, HSD3BP4, HSPB8, IFITM3, IFNA17, IGHA1,
IGHD, IGHG1, IGHG4, IGHV3-48, IGK, IGKC, IGKV3-20, IGLJ3, IL7R, IPCEF1, IRAG2, ISM1, ITPR1, JCHAIN, JUN, KIR2DL1, KIR2DS1, KIR2DS4, KIR3DL1, KIT, KRT17P5, KRTAP10-4, KRTAP12-4, KRTAP15-1, KRTAP21-1,
KRTAP23-1, KRTAP4-11, KRTAP4-12, KRTAP4-2, KRTAP4-4, KRTAP4-5, KRTAP4-7, KRTAP4-8, KRTAP4-9, KRTAP5-10, KRTAP5-11, KRTAP5-4, KRTAP5-7, KRTAP5-8, KRTAP9-8, KRTAP9-9, LAPTM5, LCE1B, LCE1C, LCE2B, LIFR, LINC00268, LINC00328, LINC00537, LINC00965,
LINC01000, LINC01001, LINC01002, LMO7DN, LOC100127951, LOC100130876, LOC100131581, LOC100132147, LOC100133106, LOC100134822, LOC100134868, LOC100288884, LOC100506990, LOC101927770, LOC399851, LOC440173, LOC440313, LOC440896, LOC644669, LOC727924, LRP1B, LRRC69, LRRTM4, LRTM3, LY86-AS1,
MBD3L2, MEP1A, MGC72080, MIR105-2, MIR153-2, MIR181C, MIR326, MOBP, MPPED2, MRGPRX3, MS4A1, MT1F, MT1G, MT1H, MT2A, MUC12, MUC7, NBPF22P, NBPF6, NFKBIA, NKAIN3, NR4A1, NR4A3, OR10G4, OR10K1,
OR10R2, OR11H12, OR13C4, OR13F1, OR14A16, OR14I1, OR14J1, OR1A2, OR1C1, OR1D2, OR1D4, OR1D5, OR1F1, OR1G1, OR1J4, OR1L1, OR1L3, OR1N1, OR1S1, OR1S2, OR2A12, OR2AT4, OR2F2, OR2G3, OR2J3,
OR2K2, OR2L2, OR2L8, OR2M4, OR2M5, OR2T1, OR2T10, OR2T12, OR2T27, OR2T34, OR2T35, OR2T5, OR2Z1, OR4C11, OR4C13, OR4C16, OR4C46, OR4D9, OR4F17, OR4F29, OR4F6, OR4K1, OR4K13, OR4K15, OR4K2,
OR4K5, OR4L1, OR4M2, OR4N4, OR4N5, OR4Q3, OR4S2, OR51B2, OR51B4, OR51B6, OR51F2, OR51G2, OR51L1, OR51V1, OR52A5, OR52B4, OR52B6, OR52H1, OR52I1, OR52J3, OR56A3, OR5A2, OR5AK2, OR5AP2, OR5B21,
OR5D16, OR5H1, OR5H14, OR5H15, OR5I1, OR5M10, OR6B1, OR6B2, OR6C3, OR6C74, OR6C75, OR6C76, OR6K2, OR6K6, OR6N2, OR6P1, OR6T1, OR6V1, OR6X1, OR6Y1, OR7C2, OR7E125P, OR7E19P, OR7E24, OR7E5P,
OR8B12, OR8B2, OR8B8, OR8D2, OR8G1, OR8H2, OR8K3, OR8K5, OR8U3, OR9A2, OR9G9, PAX5, PKHD1L1, PKNOX2, PLA2G2D, PLA2R1, POTEB2, POTEC, POTEF, POTEG, POTEH, PPARGC1A, PPIAL4A, PRAMEF16, PRAMEF4,
PRAMEF6, PROK2, PRR20A, PTGER4P2-CDK2AP2P2, REXO1L1P, REXO1L2P, RGS1, RGS13, RN7SL1, RNASE2CP, RNU4-1, ROCK1P1, RUMY1, RUMY4, SCARNA12, SCFV, SEMA3D, SEPT5-GP1BB, SEPTIN14P20, SERPINB3, SLC15A5, SLC26A4, SLC4A4, SLC5A8, SLC66A1LP,
SLC9B1, SNORA80E, SNORD116-14, SNORD116-15, SNORD116-19, SNORD116-20, SNORD116-24, SNORD13, SNORD13P3, SNORD33, SNORD41, SNORD57, SNORD95, SORBS2, SPATA31J1, SPDYE1, SPDYE5, SPDYE6, SPDYE8, SPRR2A, SPRR2E, SSX4, SSX4B, ST6GAL1, TAAR3P,
TAS2R39, TAS2R40, TAS2R42, TBX22, TCL1A, TEDAR, TFAP2D, TFCP2L1, TFF3, TMEM212, TMOD1, TNFSF8, TPO, TRIM43B, TRIM49C, TRIM49D2, TRIM51, UBTFL1, UGT2B10, UGT2B7, UIMC1, USP17L2, USP17L20, USP17L6P, USP17L9P,
WFDC2, XCR1, ZFP36, ZMAT4, ZNF595, ZNF804B
